Organism: Homo sapiens
Source: Enrichr library LINCS L1000 Chem Pert
Set type: genes differentially expressed after treatment with a drug or compound
Resource: https://clue.io/

Up-regulated or higher (116):
ACAA2 ADAM18 ADCYAP1 ADRA1A AFF1 AGER ALDOB AMDHD2 AP2S1 APBA1 ARHGAP35 ARIH1 ARL6IP4 ARMC9 ARTN ASAP2 ATOSB ATP2A3 ATP2B1 ATP6V1F ATXN10 ATXN2L B9D2 BAHCC1 BCKDK
BCLAF1 BLVRB BMP2 BRAP C11orf71 C2orf72 CA4 CARMIL1 CCDC59 CCDC7 CCL17 CEP72 CHML CIAPIN1 CLCNKB CTBP2 CYP51A1 DDB2 DMWD ENPP1 ENPP4 EPOR ERG FAIM FAM234B
GNAQ GOLGB1 GPALPP1 HBB HDAC6 HDGFL3 HLA-DQB1 HNRNPA3 HUNK IER3IP1 IFT81 IL16 ITGB2 JUN KALRN KCTD14 KIF18B KIF5C KLHL26 KLK13 KRT34 KRT4 LAMB4 LEPR LILRB3
LOX MAP4K5 MBNL1 MFNG MIS18A MTMR8 NEU2 NFKBIB NFX1 NOS2 NPHS1 NPHS2 NPRL3 ODR4 OPRM1 OTOF P4HA2 PIN1P1 PNOC PRCP PTGES PTPN22 RAD50 RREB1 SHTN1
SLC14A2 SLC26A1 SRCAP SSBP2 ST8SIA3 TCF12 TEDC2 TMT1A TRIM13 UBQLN2 WASHC3 ZNF821 ZNF83 ZNF862 ZNF91 ZSCAN18

Down-regulated or lower (85):
BLOC1S1 ANGPT2 GRM1 PLXNB1 SPINK2 LPGAT1 PLXDC1 RNASEH2A SRPK3 CYP4A11 LYRM1 INPP1 ABHD17A DNAH17 DOCK6 DDR1 BSPRY FAM162A ABI2 STAT5B ARHGAP25 HSPH1 SCP2 NRAS GDI2
TMEM97 RFX1 ANKRD12 EP300 CASKIN2 CLN3 PPIG CD81 PLP1 SLC29A1 SOD2 DPP3 HFE PLOD2 SRC NOSIP ERC2 SLC38A6 PLSCR2 PLXNA1 PLS3 CALCRL SSTR3 RPL18 GADD45A
APOBEC3G TMEM109 ACADL IGHM HNRNPH2 JMJD6 MAPK13 FZR1 SLC22A1 SIKE1 FKBP4 PODXL MELK RNMT BIRC3 HEG1 ABCG1 CDC25B PRDX6 PLSCR4 TLCD3A DEGS1 SLC30A10 CENPC IFT74
GNPDA1 RFPL2 CHIC2 EML3 DMAC2L OXA1L ZNF586 AP3S2 CDK13 HESX1

Gene list: CPC006 NCIH2073 6H-dorsomorphin dihydrochloride-10.0
